Organism: Homo sapiens
Source: Harmonizome dataset LINCS L1000 CMAP Chemical Perturbation Consensus Signatures
Set type: small molecule perturbation
Association: gene-small molecule associations by differential expression of gene following small molecule perturbation
Measurement: gene expression by L1000 assay

Increased expression (266):
DDIT4, MAFF, NR4A3, CHIC2, TSC22D3, GEM, DDAH1, PPP1R15A, XBP1, HMGCS1, NAB2, ATF3, NR4A1, GDF15, ZNF473, SLC3A2, RELB, HBEGF, TNFAIP3, BHLHE40, BAG3, BUD31, TRIB1, NFIL3, IFRD1,
HERPUD1, CDKN1A, HSPA6, MCL1, NUP58, PLAUR, MAFB, PHLDA2, RNMT, NDEL1, PNP, YRDC, GNL2, DUSP5, RAB7A, CYP51A1, UPP1, KRT9, TSC22D2, LDLR, MYC, RGS2, BCL10, KDM6B, THBD,
UBB, EPHA2, NFKBIE, NR4A2, BACH1, CEBPB, COQ10B, HMOX1, MAP2K3, EGR3, NEU1, TUFT1, FOS, NPC1, MNT, FOXO3, SLC19A2, CXCL8, LIF, RIOK3, JMJD1C, KLF10, STC2, DUSP14, CXCL3,
TLE3, ZFP36, UBAP1, RAE1, MAP1LC3B, FOSL1, MIR22HG, GADD45B, PRDM1, DNAJB4, KLF6, PELI1, TENT5A, RND3, ATF4, YARS1, OCRL, RMC1, ATG101, ICAM1, CCL20, SMOX, S100P, SERTAD2, EMP1,
CD79A, DUSP8, BUD23, CD55, RSRC2, CEBPG, PPP2R2A, STX3, PHLDA1, CEMIP2, WHR1, OGA, ZNF394, HBP1, SPAG9, ACSL3, ZNF140, CRY1, SNRK, TPD52L2, SREBF2, EPS8, AP5Z1, TNFRSF12A, EGR1,
DNAJC2, ZNF419, NXF1, SHMT2, IL6, CCNA2, ABL2, ZC3H12A, MEF2A, IGF2R, NFKBIA, ZNF408, RRN3, JMJD6, C5orf22, ACBD3, ASNS, BCL7B, EIF1B, LSR, BCL6, SPTLC2, COXFA4L2, PER2, STIP1,
SERINC1, PELI2, WAC, ATP6V0C, RIPK2, SNIP1, ZBTB43, MLF1, NAPA, TCHH, ZNF211, TBC1D15, RND1, AHCTF1, ATP2B1, DNMBP, PER1, HECA, ARL8B, SUCO, CCT5, CLCF1, ZNF143, HIVEP1, OSER1,
ACKR1, LRIF1, KDM7A, SIRT1, TIPARP, TEX10, NFKB2, IER3, SERPINH1, ALKBH1, CHORDC1, MXD1, ATP6V1D, CLDN4, KDSR, ZNF134, DLX2, CACYBP, ZNF215, SLC7A1, BTG1, ALOXE3, FCN1, ITCH, NOL3,
HLA-C, DERL2, DNAJB6, GNPDA1, HSPA5, PIM1, PRKRIP1, PSAP, RRP12, RIT1, KLHL18, FIP1L1, RRAGC, HYAL4, ARG1, SEMA4A, AURKC, NFKB1, CRISPLD2, PLEKHO2, PDZD8, MAFG, THAP9-AS1, DNAJB9, SPINT2,
DNAJA1, FOSB, TSPYL2, KLHL21, SHOC2, DUSP6, AKAP12, JUNB, GULP1, ELF1, SLC1A4, ZNF212, HSPA1A, SH2B3, GARS1, YTHDC1, IDI1, ISG20, HLA-G, KRT34, DHCR24, TAX1BP1, TXNRD1, RCAN1, FCMR,
SLCO4C1, EIF1, AHSA1, SLC7A5, SQSTM1, MOAP1, NRIP1, PPM1D, RPL37, DNAJB1, CXCL5, HAL, RAMP3, DAZL, SEC24A, AOC2

Decreased expression (175):
PSRC1 CDCA3 FADD BRD3OS TMEM177 CYBC1 FASTKD1 SIRT4 ANAPC1 CCNB1 SMARCE1 ASPM BUB1 NIF3L1 WNT2B ASIC1 TOP2A PRORP SPOCK3 AMZ2 COQ9 SH2D2A SUOX RAD54B TMEM223
KIF20A POLA2 ABCD2 TAS2R10 NTHL1 PMPCA FAHD2A BUB1B OXLD1 APEX1 CENPF ZBED5 HPS6 NUP37 GGA3 ZMYM3 C2orf68 SLC35E2B GINS1 TPX2 ARMC1 MUS81 CDKN2AIP ZNF248 RHOBTB3
PMS1 TRAPPC12 CDH8 GLT8D1 ORC2 TRIM14 PYCR3 SLC25A23 ZNF174 EXOSC7 SYNC MRPL58 LRFN3 ESPL1 UBTF CCNF PURA CLPP KIFC1 ZKSCAN3 SPDL1 GBP1 ANGPT1 CENPA RHOT1
MRPL17 AURKB PRMT2 MSL1 MRPL16 ANP32A SLC25A12 ELP4 ZHX3 C3orf18 FLT3LG SLC25A10 DNAAF2 CPOX SCRN3 S100PBP CBY1 DHX35 TDP1 DDX23 MRPL2 ZNF204P PLK1 SMAD6 TASOR
APOBEC3C MRPS27 KRTAP5-9 PSMB5 PRRX1 DGLUCY SAC3D1 CCDC51 MN1 GEMIN6 TFAP4 APOBEC3G NDUFAF5 NHERF2 NHLH2 ZNF22 VDAC3 ARHGAP11A TSR3 PSG5 RASSF8 MEIS1 PTPN4 AICDA DOLK
RFX7 MOGS PREB MRPL3 MPI PRC1 PLA2G1B TRIP10 UQCRFS1 ZFHX3 DPF3 SKP2 TIA1 MRPL34 TMCO6 DPYSL3 RSAD1 ADORA1 SEPTIN8 LRRC37A4P TUBAL3 STARD7 LATS1 ZNF214 ST3GAL2
FAM135A KDM8 KIF18B PPP1CB PBK VPS33B CDC20 CD96 CAMK2G MTCL2 DYNC1I2 HMGB3 C14orf93 GPSM2 NLGN4Y SMARCAL1 NAA80 FASTK PRKY ACSF2 GTSE1 MTNAP1 H1-3 UBAC1 MSRB1

Gene set: BRD-K74611044
